Set: Primer sequences pcr used, PMC6208898 (Table2)
Species: Homo sapiens
Database: Enrichr library Table Mining of CRISPR Studies
Study: PMC6208898
Set type: hits from tables of published CRISPR screens

Genes (40):
FZD3 FZD1 FZD5 WNT6 FZD8 WNT7A WNT5B WNT4 WNT3 FZD2 ETS1 FZD4 WNT9B PRRT2 WNT8A FZD9 WNT9A WNT2B WNT7B WNT1 ANGPT2 WNT2 WNT5A WNT3A FZD6
CCND1 ANGPT1 AXIN2 VEGFA WNT16 FLT1 WNT10B WNT8B FZD7 WNT10A MMP1 FZD10 WNT11 KDR RCAN1
